Organism: Mus musculus
Source: Enrichr library Drug Perturbations from GEO 2014
Set type: genes differentially expressed after treatment with a drug or compound
Resource: http://www.ncbi.nlm.nih.gov/geo/

Down-regulated or lower (111):
3425401B19Rik, Abi3bp, Adam25, Adamts6, AF067061, Alkbh3, Art2b, AY074887, BC003267, Brf1, Cabyr, Ccar2, Cetn4, Col4a5, Csad, Cyp26a1, Cyp2b10, Cyp2b13, D030056L22Rik, Dennd5b, EG546540, EG547318, EG665572, Entrep1, Fbxw22,
Flnc, Gabrg2, Gm4989, Gm5784, Gm6710, GM7050, Gm7887, Grk5, Gvin4, H2bc11, H4c3, Ift57, Ighv13-2, Igkv1-132, Igkv8-26, Klra16, Klra3, Krt33a, LOC329575, LOC434218, LOC628308, LOC628946, LOC633966, LOC636979+629865:IGHV1-15, LOC639521,
LOC641059, LOC668932, LOC669042, LOC669271, LOC670529, LOC671934, LOC673738, Mcph1, Mrgpra1, Mrgpra9, Ndst4, Nipal3, Nr4a1, Obox3-ps6, Or12k7, Or14a256, Or1e1, Or1o2, Or2y1f, Or3a4, Or4a39, Or4a68, Or4c29, Or4k45, Or5ac25,
Or5al6, Or5b94, Or5b96, Or5l14, Or5p60, Or5p72, Or8g26, Or8w1, OTTMUSG00000007026, OTTMUSG00000016571, P3h2, Pdgfra, Pik3r4, Pnisr, Psg21, PTMS+665733:EG665733, Rpf2, Rps13, Rps27a, Sepsecs, Slco1a1, Sytl2, Tardbp, Tmem132b, Trim12a,
Trim30d, Trim43a, Trim5, Tubb2a, Unc13b, Usp17lb, Vmn1r37, Vmn1r57, Vstm2l, Zfp931, Zfp976

Gene list: probucol mus musculus gpl9525 gds3618 chdir
Study: GDS3618
